# CPC014 MCF7 6H-s1018-10.0

Organism: Homo sapiens
Source: Enrichr library LINCS L1000 Chem Pert
Set type: genes differentially expressed after treatment with a drug or compound
Resource: https://clue.io/

Up-regulated or higher (74):
- AZGP1P1 (AZGP1 pseudogene 1)
- ARL4A (ARF like GTPase 4A)
- TANK (TRAF family member associated NFKB activator)
- ESR1 (estrogen receptor 1)
- CLEC4A (C-type lectin domain family 4 member A)
- NOTCH1 (notch receptor 1)
- ADAM17 (ADAM metallopeptidase domain 17)
- GPRASP3 (G protein-coupled receptor associated sorting protein family member 3)
- AMDHD2 (amidohydrolase domain containing 2)
- PNP (purine nucleoside phosphorylase)
- ARHGAP28 (Rho GTPase activating protein 28)
- BLTP1 (bridge-like lipid transfer protein family member 1)
- TCP10L (t-complex 10 like)
- FAH (fumarylacetoacetate hydrolase)
- CYP1A2 (cytochrome P450 family 1 subfamily A member 2)
- BHLHE40 (basic helix-loop-helix family member e40)
- CCDC177 (coiled-coil domain containing 177)
- CEP83 (centrosomal protein 83)
- CADM4 (cell adhesion molecule 4)
- ATP2B1 (ATPase plasma membrane Ca2+ transporting 1)
- P4HA2 (prolyl 4-hydroxylase subunit alpha 2)
- CARMIL1 (capping protein regulator and myosin 1 linker 1)
- FFAR2 (free fatty acid receptor 2)
- EI24 (EI24 autophagy associated transmembrane protein)
- STK39 (serine/threonine kinase 39)
- ASB4 (ankyrin repeat and SOCS box containing 4)
- ACTB (actin beta)
- HBB (hemoglobin subunit beta)
- ODR4 (odr-4 GPCR localization factor homolog)
- ITGA8 (integrin subunit alpha 8)
- NR1H2 (nuclear receptor subfamily 1 group H member 2)
- AKR7A2 (aldo-keto reductase family 7 member A2)
- ELOVL6 (ELOVL fatty acid elongase 6)
- IGKC (immunoglobulin kappa constant)
- ADH5 (alcohol dehydrogenase 5 (class III), chi polypeptide)
- FRMPD1 (FERM and PDZ domain containing 1)
- LMBR1L (limb development membrane protein 1 like)
- DSG2 (desmoglein 2)
- DDB2 (damage specific DNA binding protein 2)
- DNAI2 (dynein axonemal intermediate chain 2)
- ANKRA2 (ankyrin repeat family A member 2)
- LMAN2L (lectin, mannose binding 2 like)
- ENC1 (ectodermal-neural cortex 1)
- KAT8 (lysine acetyltransferase 8)
- LMO4 (LIM domain only 4)
- CCL17 (C-C motif chemokine ligand 17)
- ARID5B (AT-rich interaction domain 5B)
- LOC440434
- FSD1 (fibronectin type III and SPRY domain containing 1)
- DNASE1L1 (deoxyribonuclease 1 like 1)
- BATF (basic leucine zipper ATF-like transcription factor)
- TAF4 (TATA-box binding protein associated factor 4)
- ELAVL2 (ELAV like RNA binding protein 2)
- TRMT5 (tRNA methyltransferase 5)
- ACSF2 (acyl-CoA synthetase family member 2)
- DGCR6L (DiGeorge syndrome critical region gene 6 like)
- MAB21L1 (mab-21 like 1)
- CAPZA2 (capping actin protein of muscle Z-line subunit alpha 2)
- STXBP1 (syntaxin binding protein 1)
- SH3BP5 (SH3 domain binding protein 5)
- CLCN7 (Cl-/H+ antiporter 7)
- CNOT4 (CCR4-NOT transcription complex subunit 4)
- HIC2 (HIC ZBTB transcriptional repressor 2)
- MYO1F (myosin IF)
- ASXL2 (ASXL transcriptional regulator 2)
- RBMX (RNA binding motif protein X-linked)
- ADCY9 (adenylate cyclase 9)
- APOA1 (apolipoprotein A1)
- CCT6A (chaperonin containing TCP1 subunit 6A)
- HTR5A (5-hydroxytryptamine receptor 5A)
- LST1 (leukocyte specific transcript 1)
- TANC2 (tetratricopeptide repeat, ankyrin repeat and coiled-coil containing 2)
- UGCG (UDP-glucose ceramide glucosyltransferase)
- PSMB10 (proteasome 20S subunit beta 10)

Down-regulated or lower (57):
- ACAA1 (acetyl-CoA acyltransferase 1)
- ADCY2 (adenylate cyclase 2)
- ADM (adrenomedullin)
- AGBL5 (AGBL carboxypeptidase 5)
- ALPK3 (alpha kinase 3)
- ANO10 (anoctamin 10)
- ATXN7L1 (ataxin 7 like 1)
- AURKA (aurora kinase A)
- BPI (bactericidal permeability increasing protein)
- BZW1 (basic leucine zipper and W2 domains 1)
- C3 (complement C3)
- CASP3 (caspase 3)
- CD164 (CD164 molecule)
- CD33 (CD33 molecule)
- CD7 (CD7 molecule)
- CEP85 (centrosomal protein 85)
- CLDN11 (claudin 11)
- COBLL1 (cordon-bleu WH2 repeat protein like 1)
- COMT (catechol-O-methyltransferase)
- CREB1 (cAMP responsive element binding protein 1)
- CYB561 (cytochrome b561)
- DDOST (dolichyl-diphosphooligosaccharide--protein glycosyltransferase non-catalytic subunit)
- DNAAF2 (dynein axonemal assembly factor 2)
- DNASE2 (deoxyribonuclease 2, lysosomal)
- DPP6 (dipeptidyl peptidase like 6)
- DSCC1 (DNA replication and sister chromatid cohesion 1)
- EED (embryonic ectoderm development)
- EHD1 (EH domain containing 1)
- EML3 (EMAP like 3)
- EML4 (EMAP like 4)
- GAL (galanin and GMAP prepropeptide)
- GFPT1 (glutamine--fructose-6-phosphate transaminase 1)
- GNAS (GNAS complex locus)
- H3C11 (H3 clustered histone 11)
- HFE (homeostatic iron regulator)
- HINT1 (histidine triad nucleotide binding protein 1)
- HOXA10 (homeobox A10)
- KATNBL1 (katanin regulatory subunit B1 like 1)
- KXD1 (KxDL motif containing 1)
- MACF1 (microtubule actin crosslinking factor 1)
- MELK (maternal embryonic leucine zipper kinase)
- NPC1 (NPC intracellular cholesterol transporter 1)
- NRAS (NRAS proto-oncogene, GTPase)
- NT5DC2 (5'-nucleotidase domain containing 2)
- NUP133 (nucleoporin 133)
- NUSAP1 (nucleolar and spindle associated protein 1)
- PLK1 (polo like kinase 1)
- PSMF1 (proteasome inhibitor subunit 1)
- RFC2 (replication factor C subunit 2)
- RRN3 (RNA polymerase I transcription factor RRN3)
- SLC19A4P (solute carrier family 19 member 4, pseudogene)
- SMNDC1 (survival motor neuron domain containing 1)
- TBC1D9B (TBC1 domain family member 9B)
- TCERG1 (transcription elongation regulator 1)
- TIMM9 (translocase of inner mitochondrial membrane 9)
- TNIP1 (TNFAIP3 interacting protein 1)
- ZNF586 (zinc finger protein 586)
